Set: calycanthine-5744
Species: Homo sapiens
Database: Harmonizome dataset CMAP Signatures of Differentially Expressed Genes for Small Molecules
Set type: small molecule perturbation
Association: gene-small molecule associations by differential expression of gene following small molecule perturbation
Measurement: gene expression by microarray

Increased expression (100):
ABHD8, ADARB1, AKT3, ALDH1L1, ALOX5AP, AMH, ARTN, ARVCF, ASAP3, ATP6AP2, BBS9, BCAS1, BMP10, BMP3, BTG2, C14orf93, CD34, CD52, CDKL3, CLCA1, CLMN, COMT, CPA2, CREB3L1, CSE1L,
CYSLTR2, DNAJB12, DOK4, DSG3, ECE1, EDN1, ELAC2, ELOVL4, FHL3, GDPD2, GOLGA8A, HAP1, HEG1, HEMK1, HOMER3, HRG, HSPA1L, IDUA, IFIT3, KCNJ2, KIAA1549L, KLHL22, LAMA4, LILRA1, LRP1,
MAL, MAPRE3, MEG3, MIER2, MMP13, MOCS1, MUC5B, NAGLU, NR3C2, NR4A2, ONECUT2, PAX5, PDE4D, PER1, PICK1, PMCHL1, PMS2P2, POU4F1, PTGDS, PTN, PURA, RABEP2, RARA, RBFOX1, SAMD4A,
SDS, SEMA5A, SFRP4, SIRPB1, SLC10A2, SLC44A1, SNX13, SOSTDC1, SPRED2, STUM, TAGLN3, TBX6, TBXAS1, TFAP2A, TFR2, TGFBI, TM4SF5, TMOD3, TTC39A, UCP1, YIPF2, ZNF208, ZNF277, ZNF334, ZNF44

Decreased expression (99):
MFGE8 DAGLA APOLD1 TMC7 H2BC14 DTX2 DCUN1D2 TSC22D4 PAIP2B ADTRP CDADC1 BNC1 FLCN CEACAM4 EPHA4 LRP5L CYP2J2 DRP2 TENM1 GJC1 DCAF13 LRRC37A4P SULT4A1 CHST8 ME3
TOM1 MRM1 KRT75 ZNF415 LRP2 ZBTB22 SLC46A3 NECAP2 OR12D2 KLF3 LOC257152 LMO7 ZNF74 C1QTNF3 ERCC2 MAP3K20 GTF3C5 IL20RA ANP32A-IT1 KDM4D SLC14A1 CPED1 LOC390998 FURIN TAOK1
LSR GPX2 ADGRG2 WNT10B PCDHA5 STAG3 ALPK1 CNGB3 SAMSN1 ACTG2 HDAC7 INCENP GNG4 DBNDD1 RAB3A RGP1 TCEAL2 BTBD8 CD70 NPHS2 ATP8B2 HOXA2 ZNF32 HLA-DPB1 H3C3
RUNX1-IT1 SH2D2A KCTD17 IL17RA ZNF862 PLCB3 MACF1 MX1 VWA1 PCYT2 EFNB1 SULT2B1 VEGFB H2AC13 SYMPK WDR62 ASB13 RNF122 H3C8 WDR4 CCDC88C MNX1 STEAP4 SLC5A2
